# 5186223-885

Organism: Homo sapiens
Source: Harmonizome dataset CMAP Signatures of Differentially Expressed Genes for Small Molecules
Set type: small molecule perturbation
Association: gene-small molecule associations by differential expression of gene following small molecule perturbation
Measurement: gene expression by microarray

Increased expression (100):
- TFAP4 (transcription factor AP-4)
- BTRC (beta-transducin repeat containing E3 ubiquitin protein ligase)
- FGFR2 (fibroblast growth factor receptor 2)
- MORC2 (MORC family CW-type zinc finger 2)
- PCNX4 (pecanex 4)
- CCPG1 (cell cycle progression 1)
- ZFTRAF1 (zinc finger TRAF-type and ring finger containing 1)
- RAB40C (RAB40C, member RAS oncogene family)
- TBC1D2 (TBC1 domain family member 2)
- ITM2B (integral membrane protein 2B)
- SPART (spartin)
- NPTX1 (neuronal pentraxin 1)
- RUNX1 (RUNX family transcription factor 1)
- MUC2 (mucin 2, oligomeric mucus/gel-forming)
- TNPO2 (transportin 2)
- SLC34A2 (solute carrier family 34 member 2)
- ASTN2 (astrotactin 2)
- TUBB2B (tubulin beta 2B class IIb)
- COL9A3 (collagen type IX alpha 3 chain)
- SLC26A2 (solute carrier family 26 member 2)
- VPS13D (vacuolar protein sorting 13 homolog D)
- MTHFS (methenyltetrahydrofolate synthetase)
- GPR137 (G protein-coupled receptor 137)
- SLC6A6 (solute carrier family 6 member 6)
- DST (dystonin)
- RPS2 (ribosomal protein S2)
- DNAJB9 (DnaJ heat shock protein family (Hsp40) member B9)
- ZNF277 (zinc finger protein 277)
- PTPN2 (protein tyrosine phosphatase non-receptor type 2)
- BEGAIN (brain enriched guanylate kinase associated)
- PPP4R3B (protein phosphatase 4 regulatory subunit 3B)
- ZFPL1 (zinc finger protein like 1)
- RNF121 (ring finger protein 121)
- HLA-DRB4 (major histocompatibility complex, class II, DR beta 4)
- NCAPH2 (non-SMC condensin II complex subunit H2)
- FANCA (FA complementation group A)
- SBNO2 (strawberry notch homolog 2)
- SNX13 (sorting nexin 13)
- LDHB (lactate dehydrogenase B)
- HDAC4 (histone deacetylase 4)
- AFAP1 (actin filament associated protein 1)
- COL5A1 (collagen type V alpha 1 chain)
- STEAP4 (STEAP4 metalloreductase)
- CNOT9 (CCR4-NOT transcription complex subunit 9)
- SWAP70 (switching B cell complex subunit SWAP70)
- ZNF223 (zinc finger protein 223)
- ERP44 (endoplasmic reticulum protein 44)
- RIT2 (Ras like without CAAX 2)
- MDM2 (MDM2 proto-oncogene)
- MYL12A (myosin light chain 12A)
- COL10A1 (collagen type X alpha 1 chain)
- MYOF (myoferlin)
- PCDH7 (protocadherin 7)
- DTNA (dystrobrevin alpha)
- IGH (immunoglobulin heavy locus)
- SPTBN1 (spectrin beta, non-erythrocytic 1)
- TMEM209 (transmembrane protein 209)
- SCAMP1 (secretory carrier membrane protein 1)
- RRAGB (Ras related GTP binding B)
- ANKRD12 (ankyrin repeat domain 12)
- MCPH1 (microcephalin 1)
- WWOX (WW domain containing oxidoreductase)
- ARID1A (AT-rich interaction domain 1A)
- PCDH12 (protocadherin 12)
- IFT25 (intraflagellar transport 25)
- SLC1A4 (solute carrier family 1 member 4)
- SKP2 (S-phase kinase associated protein 2)
- ZNF3 (zinc finger protein 3)
- F3 (coagulation factor III, tissue factor)
- PRKD3 (protein kinase D3)
- MFAP3L (microfibril associated protein 3 like)
- PDLIM5 (PDZ and LIM domain 5)
- ZBTB33 (zinc finger and BTB domain containing 33)
- SAMD4A (sterile alpha motif domain containing 4A)
- VAV2 (vav guanine nucleotide exchange factor 2)
- PCNX1 (pecanex 1)
- MANEA (mannosidase endo-alpha)
- USP12 (ubiquitin specific peptidase 12)
- SUGP1 (SURP and G-patch domain containing 1)
- ABHD17B (abhydrolase domain containing 17B, depalmitoylase)
- TBX3 (T-box transcription factor 3)
- FAM107A (family with sequence similarity 107 member A)
- RAB40A (RAB40A, member RAS oncogene family)
- ZW10 (zw10 kinetochore protein)
- TRAIP (TRAF interacting protein)
- SORT1 (sortilin 1)
- EXOG (exo/endonuclease G)
- HLA-G (major histocompatibility complex, class I, G)
- AKT2 (AKT serine/threonine kinase 2)
- NCOA2 (nuclear receptor coactivator 2)
- CPD (carboxypeptidase D)
- MCL1 (MCL1 apoptosis regulator, BCL2 family member)
- FBXO2 (F-box protein 2)
- COX11 (cytochrome c oxidase copper chaperone COX11)
- DDO (D-aspartate oxidase)
- SLC16A4 (solute carrier family 16 member 4)
- CBX8 (chromobox 8)
- NUDC (nuclear distribution C, dynein complex regulator)
- DGAT1 (diacylglycerol O-acyltransferase 1)
- CTBS (chitobiase)

Decreased expression (96):
- PCDHA5 (protocadherin alpha 5)
- PRPH (peripherin)
- UBQLN4 (ubiquilin 4)
- CCDC88C (coiled-coil and HOOK domain protein 88C)
- CISH (cytokine inducible SH2 containing protein)
- DAPP1 (dual adaptor of phosphotyrosine and 3-phosphoinositides 1)
- DUSP8 (dual specificity phosphatase 8)
- GTF2H3 (general transcription factor IIH subunit 3)
- H2BC7 (H2B clustered histone 7)
- PTPN6 (protein tyrosine phosphatase non-receptor type 6)
- WDR76 (WD repeat domain 76)
- SLC12A8 (solute carrier family 12 member 8)
- ALS2CL (ALS2 C-terminal like)
- SNHG20 (small nucleolar RNA host gene 20)
- NPIPB15 (nuclear pore complex interacting protein family member B15)
- VEGFC (vascular endothelial growth factor C)
- ZBTB48 (zinc finger and BTB domain containing 48)
- PIGN (phosphatidylinositol glycan anchor biosynthesis class N)
- PLEKHA6 (pleckstrin homology domain containing A6)
- H3C2 (H3 clustered histone 2)
- SARS2 (seryl-tRNA synthetase 2, mitochondrial)
- TTC33 (tetratricopeptide repeat domain 33)
- SYT17 (synaptotagmin 17)
- ZNF134 (zinc finger protein 134)
- ZNF35 (zinc finger protein 35)
- ITGA2 (integrin subunit alpha 2)
- GMIP (GEM interacting protein)
- SOWAHC (sosondowah ankyrin repeat domain family member C)
- ACTMAP (actin maturation protease)
- STAG3L1 (STAG3 cohesin complex component like 1 (pseudogene))
- LPIN2 (lipin 2)
- HYI (hydroxypyruvate isomerase (putative))
- MAN2C1 (mannosidase alpha class 2C member 1)
- PRB3 (proline rich protein BstNI subfamily 3)
- TIGD6 (tigger transposable element derived 6)
- ABHD14A (abhydrolase domain containing 14A)
- HIRA (histone cell cycle regulator)
- TCHH (trichohyalin)
- TH (tyrosine hydroxylase)
- ZNF692 (zinc finger protein 692)
- HAUS2 (HAUS augmin like complex subunit 2)
- GUSBP3 (GUSB pseudogene 3)
- PARD6A (par-6 family cell polarity regulator alpha)
- EXO5 (exonuclease 5)
- KYAT1 (kynurenine aminotransferase 1)
- ULBP2 (UL16 binding protein 2)
- SNAPC2 (small nuclear RNA activating complex polypeptide 2)
- JMJD4 (jumonji domain containing 4)
- LOC100272216
- ZNF34 (zinc finger protein 34)
- SERPINF1 (serpin family F member 1)
- CRLF1 (cytokine receptor like factor 1)
- RHPN1-AS1 (RHPN1 antisense RNA 1)
- DMTN (dematin actin binding protein)
- ZNF76 (zinc finger protein 76)
- ASPHD1 (aspartate beta-hydroxylase domain containing 1)
- CDKL3 (cyclin dependent kinase like 3)
- VGF (VGF nerve growth factor inducible)
- USB1 (U6 snRNA biogenesis phosphodiesterase 1)
- LY6D (lymphocyte antigen 6 family member D)
- TRAF6 (TNF receptor associated factor 6)
- USP5 (ubiquitin specific peptidase 5)
- TRIM66 (tripartite motif containing 66)
- MICAL1 (microtubule associated monooxygenase, calponin and LIM domain containing 1)
- GTF3C5 (general transcription factor IIIC subunit 5)
- KCNF1 (potassium voltage-gated channel modifier subfamily F member 1)
- MRPS18C (mitochondrial ribosomal protein S18C)
- RIGI (RNA sensor RIG-I)
- MAFG (MAF bZIP transcription factor G)
- RNF43 (ring finger protein 43)
- USP27X (ubiquitin specific peptidase 27 X-linked)
- PDE12 (phosphodiesterase 12)
- PCBP4 (poly(rC) binding protein 4)
- DNM1 (dynamin 1)
- RHOBTB2 (Rho related BTB domain containing 2)
- RAB11FIP5 (RAB11 family interacting protein 5)
- SAMD9 (sterile alpha motif domain containing 9)
- CENPT (centromere protein T)
- GNL3LP1 (G protein nucleolar 3 like pseudogene 1)
- HOXC8 (homeobox C8)
- CHKB (choline kinase beta)
- H2BC11 (H2B clustered histone 11)
- NAG18
- CSAD (cysteine sulfinic acid decarboxylase)
- VWA1 (von Willebrand factor A domain containing 1)
- OXTR (oxytocin receptor)
- FAAH (fatty acid amide hydrolase)
- DHDDS (dehydrodolichyl diphosphate synthase subunit)
- KIAA0894
- ZNF160 (zinc finger protein 160)
- CRYL1 (crystallin lambda 1)
- CFD (complement factor D)
- LHPP (phospholysine phosphohistidine inorganic pyrophosphate phosphatase)
- LOC202181
- DDX54 (DEAD-box helicase 54)
- PRKAB2 (protein kinase AMP-activated non-catalytic subunit beta 2)
